BRD-K33680967_-666_HEPG2_6.0_h_10.0_um
Homo sapiens, Harmonizome dataset LINCS L1000 CMAP Signatures of Differentially Expressed Genes for Small Molecules

Set type: small molecule perturbation
Association: gene-small molecule associations by differential expression of gene following small molecule perturbation
Measurement: gene expression by L1000 assay

Increased expression (67):
- HAPLN1 (hyaluronan and proteoglycan link protein 1)
- CDA (cytidine deaminase)
- S100A8 (S100 calcium binding protein A8)
- DSP (desmoplakin)
- EGR3 (early growth response 3)
- SERPINB1 (serpin family B member 1)
- LAMB3 (laminin subunit beta 3)
- KRT6B (keratin 6B)
- ICAM1 (intercellular adhesion molecule 1)
- ZFP36 (ZFP36 zinc finger CCCH-type)
- JUN (Jun proto-oncogene, AP-1 transcription factor subunit)
- AREG (amphiregulin)
- ATF3 (activating transcription factor 3)
- CHIC2 (cysteine rich hydrophobic domain 2)
- RGS2 (regulator of G protein signaling 2)
- G0S2 (G0/G1 switch 2)
- SPRR1B (small proline rich protein 1B)
- LAMC2 (laminin subunit gamma 2)
- LIF (LIF interleukin 6 family cytokine)
- ID2 (inhibitor of DNA binding 2)
- KRT23 (keratin 23)
- NFIL3 (nuclear factor, interleukin 3 regulated)
- LCN2 (lipocalin 2)
- NR4A1 (nuclear receptor subfamily 4 group A member 1)
- FOXG1 (forkhead box G1)
- FOSL1 (FOS like 1, AP-1 transcription factor subunit)
- GPC3 (glypican 3)
- TNFRSF12A (TNF receptor superfamily member 12A)
- NDRG1 (N-myc downstream regulated 1)
- HBEGF (heparin binding EGF like growth factor)
- IFITM1 (interferon induced transmembrane protein 1)
- JUNB (JunB proto-oncogene, AP-1 transcription factor subunit)
- DUSP2 (dual specificity phosphatase 2)
- FOSB (FosB proto-oncogene, AP-1 transcription factor subunit)
- PHLDA2 (pleckstrin homology like domain family A member 2)
- MYC (MYC proto-oncogene, bHLH transcription factor)
- CD59 (CD59 molecule (CD59 blood group))
- 1060P11.3
- RUBCNL (rubicon like autophagy enhancer)
- KLF4 (KLF transcription factor 4)
- S100A9 (S100 calcium binding protein A9)
- EGR2 (early growth response 2)
- WEE1 (WEE1 G2 checkpoint kinase)
- CLIC4 (CLIC family member 4)
- WDR1 (WD repeat domain 1)
- KRT15 (keratin 15)
- RGS4 (regulator of G protein signaling 4)
- H1-0 (H1.0 linker histone)
- SDC2 (syndecan 2)
- GYPC (glycophorin C (Gerbich blood group))
- MET (MET proto-oncogene, receptor tyrosine kinase)
- RAD23A (RAD23 nucleotide excision repair protein A)
- SERPINE1 (serpin family E member 1)
- IER3 (immediate early response 3)
- BCL2A1 (BCL2 related protein A1)
- MAFF (MAF bZIP transcription factor F)
- S100A11 (S100 calcium binding protein A11)
- SLC2A3 (solute carrier family 2 member 3)
- MPZL2 (myelin protein zero like 2)
- SERPINA1 (serpin family A member 1)
- TXNIP (thioredoxin interacting protein)
- LOX (lysyl oxidase)
- EGR1 (early growth response 1)
- KLF6 (KLF transcription factor 6)
- BHLHE40 (basic helix-loop-helix family member e40)
- AQP3 (aquaporin 3 (Gill blood group))
- THBD (thrombomodulin)

Decreased expression (42):
IL17RB, GOLGA8H, FASTKD5, PDGFC, CDKN2C, TUBB6, TSPAN12, PNMA2, TIA1, CYP4B1, PBX3, LGALS1, LSS, PMP22, GINS1, PRP4K, DCN, NACC2, LUM, DPYSL2, GNG11, MMD, GAS1, CPB1, C6orf62,
SLC5A6, MTMR4, CANT1, TOM1L1, GPM6B, DUSP22, METTL3, HSPA1A, LUC7L3, HMGN3, MKKS, PARP2, MAGED1, PRKAR2B, C2CD5, EIF5, ZIC1
